Organism: Homo sapiens
Source: Harmonizome dataset Tahoe Therapeutics Tahoe 100M Perturbation Atlas
Set type: drug perturbation
Association: gene-drug perturbation associations by differential expression of gene following drug perturbation
Measurement: gene expression by RNA-seq

Increased expression (100):
TSC22D2, SLC20A1, DCBLD2, LMTK2, NAMPT, ERRFI1, SLC5A3, PSD3, NEK7, SMAD3, SQSTM1, UACA, ITGA6, AP3S1, DDX5, CDH17, FOSL1, H1-0, VCAN, MYOF, HSPA8, BHLHE40, HSP90AB1, TOP1, TNFRSF6B,
ARHGAP26, FAT1, GLS2, VCL, NPTN, ITGB4, B4GALT5, PPP2R2A, ANXA11, SLTM, RTN4, ARRDC3, ARHGAP42, RIN2, NOS1AP, ADAM9, ZEB1, EIF4G2, XPO1, EREG, SERTAD2, HSPH1, EEF1A1, GAPDH, RHEB,
PTEN, SH3RF1, ADAM17, EPAS1, RLF, CXCL8, WWC1, REL, XPR1, AGFG1, UBR5, YWHAG, SPRED2, ZFP36, ANKRD10, CAB39, ITGAV, VAPA, CDCP1, PNISR, KLF7, CCNL1, CTNNB1, OSBPL3, RPS2,
B3GALNT2, EPS8, ZFAND6, IFRD1, SSBP2, SPTBN1, BIRC3, OLA1, VPS37B, KDM6A, CRY1, TNFRSF10D, ABTB2, PTPRR, ZFR, FAR1, PTBP2, FOXO1, PRAG1, TGFBR2, IPO7, AZIN1, ADAM19, YAP1, JAG1

Decreased expression (100):
- LAMB3 (laminin subunit beta 3)
- DHRS9 (dehydrogenase/reductase 9)
- SMURF1 (SMAD specific E3 ubiquitin protein ligase 1)
- FLNB (filamin B)
- BAIAP2L1 (BAR/IMD domain containing adaptor protein 2 like 1)
- F3 (coagulation factor III, tissue factor)
- RABGEF1 (RAB guanine nucleotide exchange factor 1)
- AKAP12 (A-kinase anchoring protein 12)
- TXNIP (thioredoxin interacting protein)
- TMSB10 (thymosin beta 10)
- CD55 (CD55 molecule (Cromer blood group))
- ZSWIM6 (zinc finger SWIM-type containing 6)
- SLC35F3 (solute carrier family 35 member F3)
- SACK1A (scaffolding CK1 anchoring protein A)
- IGFBP3 (insulin like growth factor binding protein 3)
- HERC4 (HECT and RLD domain containing E3 ubiquitin protein ligase 4)
- CALM2 (calmodulin 2)
- GFPT1 (glutamine--fructose-6-phosphate transaminase 1)
- KLK10 (kallikrein related peptidase 10)
- GPRC5A (G protein-coupled receptor class C group 5 member A)
- ARPC1A (actin related protein 2/3 complex subunit 1A)
- MXD1 (MAX dimerization protein 1)
- GBE1 (1,4-alpha-glucan branching enzyme 1)
- ZCCHC7 (zinc finger CCHC-type containing 7)
- INPP4B (inositol polyphosphate-4-phosphatase type II B)
- PMM2 (phosphomannomutase 2)
- BIRC6 (baculoviral IAP repeat containing 6)
- TRRAP (transformation/transcription domain associated protein)
- SEC31A (SEC31 homolog A, COPII component)
- PDXDC1 (pyridoxal dependent decarboxylase domain containing 1)
- TMBIM1 (transmembrane BAX inhibitor motif containing 1)
- GREB1L (GREB1 like retinoic acid receptor coactivator)
- PARD3 (par-3 family cell polarity regulator)
- AKAP9 (A-kinase anchoring protein 9)
- TPT1 (tumor protein, translationally-controlled 1)
- PDLIM5 (PDZ and LIM domain 5)
- P4HA1 (prolyl 4-hydroxylase subunit alpha 1)
- CDK13 (cyclin dependent kinase 13)
- FUT8 (fucosyltransferase 8)
- TAX1BP1 (Tax1 binding protein 1)
- UBE2H (ubiquitin conjugating enzyme E2 H)
- ITGA2 (integrin subunit alpha 2)
- NPSR1 (neuropeptide S receptor 1)
- CAP1 (cyclase associated actin cytoskeleton regulatory protein 1)
- PTMA (prothymosin alpha)
- IQGAP1 (IQ motif containing GTPase activating protein 1)
- DIAPH2 (diaphanous related formin 2)
- HDLBP (high density lipoprotein binding protein)
- ITPRID2 (ITPR interacting domain containing 2)
- LRRFIP1 (LRR binding FLII interacting protein 1)
- EXT1 (exostosin glycosyltransferase 1)
- RABGAP1L (RAB GTPase activating protein 1 like)
- VIM (vimentin)
- COPA (coat protein complex I subunit alpha)
- PPARD (peroxisome proliferator activated receptor delta)
- CLMP (CXADR like cell adhesion molecule)
- PERP (p53 apoptosis effector related to PMP22)
- BLZF1 (basic leucine zipper nuclear factor 1)
- MORF4L2 (mortality factor 4 like 2)
- DIAPH1 (diaphanous related formin 1)
- COPB1 (coat protein complex I subunit beta 1)
- AKAP13 (A-kinase anchoring protein 13)
- SVIL (supervillin)
- PITPNC1 (phosphatidylinositol transfer protein cytoplasmic 1)
- ARF4 (ARF GTPase 4)
- BNIP3L (BCL2 interacting protein 3 like)
- SMC3 (structural maintenance of chromosomes 3)
- PICALM (phosphatidylinositol binding clathrin assembly protein)
- RAB2A (RAB2A, member RAS oncogene family)
- GOLGA4 (golgin A4)
- SKAP2 (src kinase associated phosphoprotein 2)
- RIOK3 (RIO kinase 3)
- EGFR (epidermal growth factor receptor)
- RALGPS2 (Ral GEF with PH domain and SH3 binding motif 2)
- S100A11 (S100 calcium binding protein A11)
- TTC3 (tetratricopeptide repeat domain 3)
- LPP (LIM domain containing preferred translocation partner in lipoma)
- FBXO11 (F-box protein 11)
- MBOAT2 (membrane bound glycerophospholipid O-acyltransferase 2)
- LMO7 (LIM domain 7)
- EZR (ezrin)
- MSN (moesin)
- RASAL2 (RAS protein activator like 2)
- NDRG1 (N-myc downstream regulated 1)
- SRP54 (signal recognition particle 54)
- CALU (calumenin)
- SPDYA (speedy/RINGO cell cycle regulator family member A)
- GCC2 (GRIP and coiled-coil domain containing 2)
- EFNA5 (ephrin A5)
- PGK1 (phosphoglycerate kinase 1)
- HDAC9 (histone deacetylase 9)
- GOLGB1 (golgin B1)
- SP100 (SP100 nuclear body protein)
- TAOK3 (TAO kinase 3)
- ARPC1B (actin related protein 2/3 complex subunit 1B)
- COG5 (component of oligomeric golgi complex 5)
- HSP90B1 (heat shock protein 90 beta family member 1)
- ANXA2 (annexin A2)
- MARK3 (microtubule affinity regulating kinase 3)
- MCL1 (MCL1 apoptosis regulator, BCL2 family member)

Gene set: Ouabain (Octahydrate)_AsPC-1
Ouabain (Octahydrate) perturbation in AsPC-1 cell line (Tahoe Therapeutics)
